# CCT6A

Organism: Homo sapiens
Source: CM4AI KOLF21J CRISPRi Gene Perturbation Atlas, Harmonizome

Up-regulated genes (424):
POLR2J, ARHGAP35, MTNR1A, STX1B, CD79A, PDE1A, RWDD2B, STX5, DNAH3, MAP3K8, LIN28A, SYNE1, KLB, ASB2, SMC6, ZNF548, HEMGN, CD164L2, ELF4, SLC25A42, SULT1C2, POLR2J2, PSMD4, SCARA3, MARCHF9,
PCDHGB7, EDEM3, SIGIRR, FERMT1, LRRC17, CARMIL2, ALG11, DNAJC6, UNC5A, KLF10, HTR1E, METTL27, ZDHHC23, LMNTD2, BIK, IFIH1, SLC12A5, GNL3, ASNS, TMEM245, NTN5, GCK, SIAE, UPK1A, VTI1A,
MACF1, PHYHD1, CCDC77, EHD1, ABHD16A, HSPA12B, FCER1G, RAB2B, PSMD2, DMRTC1, TPST1, FLRT2, SLC4A5, HM13, PRSS35, MAP10, TSPAN16, CCR10, CHD7, DGKK, PTGDS, DLEC1, ZEB1, LIAT1, CLDN18,
C4orf50, B3GALT4, ZNF595, RAI2, TTC29, SEC31A, FNDC5, BAIAP2L2, LOC124902694, STOX2, CA4, IZUMO2, KTI12, APOBEC3B, ERN1, TMEM41A, ZNF430, TMEM200B, LRRC42, IMPG1, CRYZ, ARL9, ADAM33, INSL6, SYPL2,
NATD1, C1orf74, TBC1D22B, GAD1, TGFB2, HTR7, C5AR1, NACAD, ALDH3B1, OTULIN, ZBTB32, MNMIP1, MAPK13, FA2H, P2RX7, ANO3, GPR18, PPP1R35, ABITRAM, CYP3A7, CCDC62, SLC39A13, DORIP1, DPF3, TMEM200C,
MMP19, ZNF583, ZHX1, IER5L, RIMBP2, HTR3A, TMEM129, RBL1, TMEM131, ZFAND2B, ST8SIA4, TEX52, GDPD3, WASHC3, DCC, LINS1, BOC, POTEF, TNS2, JAKMIP1, MASP2, TNFSF12, SLC38A6, SV2B, EXD1,
PPP1R37, DCAF7, PON3, VPS9D1, RACGAP1, CCDC184, PET100, AKR1C1, ATP12A, C1QL1, ASB8, FMO1, FUNDC2, SLC1A4, INO80B, GLRA2, TRIM47, SYTL3, H2BC21, SIM1, SLC46A1, TEN1, ARHGEF25, CACNA2D3, GABRQ,
NPIPB4, FOSL2, GFI1B, SLC15A2, ZNF287, PPIL3, ZFP41, GOLGA8H, TCL1A, TCF24, PCYT2, NSUN5, ASMTL, NAA16, C1S, ACAP3, CREG2, MAGEE1, CFAP58, HEMK2, ARL11, TIMCC, ZPBP, TMEM229B, NOTCH1,
GNRH1, NODAL, C11orf42, TTC16, APC2, POM121L2, SATB2, PAPPA2, ABCA12, CCDC124, GPR3, HDGF, UBP1, DPH1, EWSR1, SERPINI2, LAMA3, KCNN1, PYY, CDH22, SPEF2, GMIP, BCAN, ABHD4, CBX5,
MRNIP, ALOXE3, HEYL, PUS7, RNF207, XKRX, AKAP14, SH3GL1, ZNF382, PPP2R2A, ST7L, SYNPO, EFNA1, OGDHL, GHRHR, CLEC14A, SAXO4, IL34, NTRK2, ATP6V0E2, ADAM8, EFTUD2, METTL25B, MTX2, AGAP9,
GALNT3, CNNM1, MARCHF10, ATP13A2, DSCAML1, FOXB1, TNNC2, KIAA2012, TMEM154, RBM43, HS3ST1, PPM1N, RPAP1, CD101, ZNF200, TAFA1, PRKD3, ZNF214, VWC2L, RAB40B, DRC3, SPATC1, DDX47, GNPAT, PLAAT5,
GPR107, POLA2, LHX8, DLL1, PRB2, CFAP69, DOK1, PELI3, DCAF12L2, COLEC11, ZNF530, MKS1, STOML1, H2BC8, SIGLEC15, RAB5C, PLIN4, REST, GOLT1A, TM6SF2, RUMY1, TCIRG1, SEMA6D, TMEM238, KDM3A,
COPE, NEUROD4, FBXW10, CLDN1, ALDH1A2, RBM28, LAMC2, ITLN2, XDH, DRICH1, ZNF660, GJC2, SLC25A10, ATP10A, ZNF442, AMZ1, PHYHIPL, LOC122526780, EML5, C5orf46, RUMY3, TMEM187, ZNF585A, SP110, WFIKKN1,
SAPCD2, CEP19, SEMA3G, FBXO24, OVCH2, TMEM132D, AOX1, SLC14A2, BNIP5, COMMD6, SFN, ARSA, SIN3A, CYB5D2, TGM3, GNG11, ZNF468, SPDYE1, CP, IFI30, RFTN1, MSX1, C22orf15, NLRP2, NAP1L5,
POLR1C, C10orf143, MOK, ENTREP1, CDK7, GSTT2, ADAMTS5, CDC25B, TDRD12, UNC5CL, ANKK1, ZFP3, ADAMTS17, IL17RB, SLC25A26, H2AC4, CTRB1, GP1BB, USP37, C7orf78, SEMA4A, GALNT4, MAPK14, RELN, RBP2,
NAIF1, FLNB, LPCAT4, PAH, CHKA, SLC5A11, CCDC33, TRIM77, RNLS, OPN4, HDAC6, PRSS48, IQANK1, ADAMTS19, TMEM179, DUSP1, AP4B1, EFCC1, E2F2, MPZL2, KLC3, CMKLR2, PLXNA1, TBX3, ITGB7,
BAHCC1, ZNF329, SIRT4, KLC4, SLC44A4, TVP23C, NGFR, HCN4, TCEAL1, PHF12, KCNAB3, TUBGCP3, TRIM58, LMO2, LMNTD1, RIBC1, HAT1, IFT70A, LZTR1, KLC2, C2CD2L, STK11IP, MAP4K2, MATN4
